# CPC007 A375 24H-ncgc00181918-02-10.0

Organism: Homo sapiens
Source: Enrichr library LINCS L1000 Chem Pert
Set type: genes differentially expressed after treatment with a drug or compound
Resource: https://clue.io/

Up-regulated or higher (33):
- FXR1 (FMR1 autosomal homolog 1)
- NABP1 (nucleic acid binding protein 1)
- DTL (denticleless E3 ubiquitin protein ligase adapter)
- TOR1AIP1 (torsin 1A interacting protein 1)
- ZNF821 (zinc finger protein 821)
- TMEM109 (transmembrane protein 109)
- ANKRD12 (ankyrin repeat domain 12)
- IFT81 (intraflagellar transport 81)
- PTGDR (prostaglandin D2 receptor)
- LSM14A (LSM14A mRNA processing body assembly factor)
- CDC14A (cell division cycle 14A)
- MARS1 (methionyl-tRNA synthetase 1)
- ASGR2 (asialoglycoprotein receptor 2)
- ZNF862 (zinc finger protein 862)
- DNAJC6 (DnaJ heat shock protein family (Hsp40) member C6)
- DICER1 (dicer 1, ribonuclease III)
- ATP5PD (ATP synthase peripheral stalk subunit d)
- ARHGAP35 (Rho GTPase activating protein 35)
- EIF5B (eukaryotic translation initiation factor 5B)
- EDEM3 (ER degradation enhancing alpha-mannosidase like protein 3)
- APRT (adenine phosphoribosyltransferase)
- ANKRA2 (ankyrin repeat family A member 2)
- EPAS1 (endothelial PAS domain protein 1)
- AURKA (aurora kinase A)
- CDT1 (chromatin licensing and DNA replication factor 1)
- PTK2B (protein tyrosine kinase 2 beta)
- EFCAB11 (EF-hand calcium binding domain 11)
- EN1 (engrailed homeobox 1)
- CYTH1 (cytohesin 1)
- CDK13 (cyclin dependent kinase 13)
- BPESC1 (blepharophimosis, epicanthus inversus and ptosis candidate 1)
- ASS1 (argininosuccinate synthase 1)
- B4GALT7 (beta-1,4-galactosyltransferase 7)

Down-regulated or lower (33):
ACAD8, APMAP, ASPH, CCL19, CD5L, CDC14B, CEND1, CEP85, CHRNA4, CINP, DRD1, DSP, ELK4, ENPP1, EPB41L1, FERMT2, GM2A, GOLPH3, HADHA, HBS1L, HLA-DRA, HNRNPH2, HSPA13, KCNC3, KCNK7,
MRPL24, NPAS2, PRDM2, PTMA, RETREG2, TAF6, TDRD3, YRDC
